PHA-00851261E-3968
Homo sapiens, Harmonizome dataset CMAP Signatures of Differentially Expressed Genes for Small Molecules

Set type: small molecule perturbation
Association: gene-small molecule associations by differential expression of gene following small molecule perturbation
Measurement: gene expression by microarray

Increased expression (99):
- HBB (hemoglobin subunit beta)
- PRAMEF10 (PRAME family member 10)
- DPF1 (double PHD fingers 1)
- STAT4 (signal transducer and activator of transcription 4)
- IGKV1D-13 (immunoglobulin kappa variable 1D-13)
- SH3PXD2A (SH3 and PX domains 2A)
- HHAT (hedgehog acyltransferase)
- ICOSLG (inducible T cell costimulator ligand)
- TNS1 (tensin 1)
- APOBEC1 (apolipoprotein B mRNA editing enzyme catalytic subunit 1)
- SLC4A7 (solute carrier family 4 member 7)
- BUB1 (BUB1 mitotic checkpoint serine/threonine kinase)
- AOC3 (amine oxidase copper containing 3)
- STUM (stum, mechanosensory transduction mediator homolog)
- SLC66A1 (solute carrier family 66 member 1)
- FGF21 (fibroblast growth factor 21)
- PPP2R5B (protein phosphatase 2 regulatory subunit B'beta)
- MAGEA5P (MAGE family member A5, pseudogene)
- ZNF335 (zinc finger protein 335)
- ARHGAP25 (Rho GTPase activating protein 25)
- THBS4 (thrombospondin 4)
- SCAND2P (SCAN domain containing 2 pseudogene)
- MMP16 (matrix metallopeptidase 16)
- NR2E3 (nuclear receptor subfamily 2 group E member 3)
- IL1RN (interleukin 1 receptor antagonist)
- EPN1 (epsin 1)
- FLI1 (Fli-1 proto-oncogene, ETS transcription factor)
- RASL12 (RAS like family 12)
- NCOR2 (nuclear receptor corepressor 2)
- FRMD8 (FERM domain containing 8)
- RGS14 (regulator of G protein signaling 14)
- SECTM1 (secreted and transmembrane 1)
- ANKH (ANKH inorganic pyrophosphate transport regulator)
- ASTN1 (astrotactin 1)
- FRZB (frizzled related protein)
- ZFP2 (ZFP2 zinc finger protein)
- CHRNA2 (cholinergic receptor nicotinic alpha 2 subunit)
- ART1 (ADP-ribosyltransferase 1)
- PKNOX2 (PBX/knotted 1 homeobox 2)
- PHF20L1 (PHD finger protein 20 like 1)
- SOX18 (SRY-box transcription factor 18)
- SSTR5 (somatostatin receptor 5)
- USH1C (USH1 protein network component harmonin)
- TBXT (T-box transcription factor T)
- KYAT1 (kynurenine aminotransferase 1)
- UBA6 (ubiquitin like modifier activating enzyme 6)
- TNFRSF14 (TNF receptor superfamily member 14)
- PTPN1 (protein tyrosine phosphatase non-receptor type 1)
- ARHGAP1 (Rho GTPase activating protein 1)
- NEFL (neurofilament light chain)
- PGAP3 (post-GPI attachment to proteins phospholipase 3)
- CEP112 (centrosomal protein 112)
- SH2D2A (SH2 domain containing 2A)
- CLEC1A (C-type lectin domain family 1 member A)
- SERHL2 (serine hydrolase like 2)
- HDAC7 (histone deacetylase 7)
- GEMIN7 (gem nuclear organelle associated protein 7)
- RPS4Y1 (ribosomal protein S4 Y-linked 1)
- VPS41 (VPS41 subunit of HOPS complex)
- CAPN2 (calpain 2)
- PMS2P3 (PMS1 homolog 2, mismatch repair system component pseudogene 3)
- ARHGAP26 (Rho GTPase activating protein 26)
- HAB1
- COL16A1 (collagen type XVI alpha 1 chain)
- CFAP45 (cilia and flagella associated protein 45)
- PHF8 (PHD finger protein 8)
- PLK3 (polo like kinase 3)
- SRRT (serrate, RNA effector molecule)
- PHOX2A (paired like homeobox 2A)
- LSS (lanosterol synthase)
- ALDH1L1 (aldehyde dehydrogenase 1 family member L1)
- PTAFR (platelet activating factor receptor)
- CYP2B7P (cytochrome P450 family 2 subfamily B member 7, pseudogene)
- HSD3B1 (hydroxy-delta-5-steroid dehydrogenase, 3 beta- and steroid delta-isomerase 1)
- LILRA6 (leukocyte immunoglobulin like receptor A6)
- COLEC12 (collectin subfamily member 12)
- THAP3 (THAP domain containing 3)
- LAT2 (linker for activation of T cells family member 2)
- HYAL3 (hyaluronidase 3)
- MARK1 (microtubule affinity regulating kinase 1)
- TMOD1 (tropomodulin 1)
- TNFRSF25 (TNF receptor superfamily member 25)
- SAFB (scaffold attachment factor B)
- MNMIP1 (manchette microtubule inner protein 1)
- SOX2 (SRY-box transcription factor 2)
- NTRK2 (neurotrophic receptor tyrosine kinase 2)
- ZNF280A (zinc finger protein 280A)
- EDIL3 (EGF like and discoidin domains 3)
- ARL4D (ARF like GTPase 4D)
- PCDHGC3 (protocadherin gamma subfamily C, 3)
- PCSK6 (proprotein convertase subtilisin/kexin type 6)
- APOBEC3C (apolipoprotein B mRNA editing enzyme catalytic subunit 3C)
- RHOH (ras homolog family member H)
- BRF1 (BRF1 general transcription factor IIIB subunit)
- C1QTNF1 (C1q and TNF related 1)
- ARTN (artemin)
- SLC45A2 (solute carrier family 45 member 2)
- SNCG (synuclein gamma)
- CRYBG2 (crystallin beta-gamma domain containing 2)

Decreased expression (96):
DRD1, OCA2, H4C4, UPP1, CDK3, CLIP4, XDH, HIVEP3, TLR2, TM4SF4, RALGPS2, SPRR1B, KREMEN2, CDK20, TMCC2, TGFB1I1, ATAT1, FFAR2, RIN1, FAM186A, CLSPN, PRF1, ONECUT1, MRNIP, BMP15,
TAOK1, GSTM5, PRKCE, KLF8, GNG4, KANSL1L, ZNF37BP, IL1RAPL2, XYLT2, NLGN1, ABCA7, CATSPERZ, RHBG, MFGE8, GCNT2, NAA80, EHMT1, H4C6, CLCN6, NPY4R, CD3D, IFNA17, SCGB2A2, KCNK2, GSTT4,
BCL9, PRSS16, HS3ST3A1, LRRC37A3, ZBTB48, FLCN, ZNF639, ABCC2, RNF126P1, PREX2, CAMK1, TEP1, CYP17A1, CDHR2, QPCT, TNFRSF8, HTR1F, GPR27, CIDEB, SLC10A1, PLAC4, DOK5, POLM, UBTD1, ANP32A-IT1,
FGD1, EMSY, B3GNT3, MAGEB2, JAM3, RAB3IL1, CD83, BTNL3, SEMA6D, CLEC4E, PYHIN1, UCHL1, AP1S1, CDON, DNAJC28, F9, CORT, C10orf95, PAX9, KRT86, ACP3
